Organism: Homo sapiens
Source: Harmonizome dataset Tahoe Therapeutics Tahoe 100M Perturbation Atlas
Set type: drug perturbation
Association: gene-drug perturbation associations by differential expression of gene following drug perturbation
Measurement: gene expression by RNA-seq

Increased expression (100):
- IGFBP3 (insulin like growth factor binding protein 3)
- GAPDH (glyceraldehyde-3-phosphate dehydrogenase)
- FN1 (fibronectin 1)
- TGFBI (transforming growth factor beta induced)
- HSPA5 (heat shock protein family A (Hsp70) member 5)
- HSP90B1 (heat shock protein 90 beta family member 1)
- HLA-B (major histocompatibility complex, class I, B)
- COL6A3 (collagen type VI alpha 3 chain)
- TIMP3 (TIMP metallopeptidase inhibitor 3)
- TPT1 (tumor protein, translationally-controlled 1)
- CALU (calumenin)
- RABGEF1 (RAB guanine nucleotide exchange factor 1)
- RPLP2 (ribosomal protein lateral stalk subunit P2)
- VIM (vimentin)
- ERRFI1 (ERBB receptor feedback inhibitor 1)
- CALR (calreticulin)
- PRSS23 (serine protease 23)
- RPS3 (ribosomal protein S3)
- PLOD2 (procollagen-lysine,2-oxoglutarate 5-dioxygenase 2)
- RPS13 (ribosomal protein S13)
- GOLGB1 (golgin B1)
- TMSB10 (thymosin beta 10)
- FNDC3B (fibronectin type III domain containing 3B)
- RPL19 (ribosomal protein L19)
- MT2A (metallothionein 2A)
- ITGA2 (integrin subunit alpha 2)
- P4HA2 (prolyl 4-hydroxylase subunit alpha 2)
- COL5A1 (collagen type V alpha 1 chain)
- RPS19 (ribosomal protein S19)
- RPS8 (ribosomal protein S8)
- MAP4K4 (mitogen-activated protein kinase kinase kinase kinase 4)
- AHNAK (AHNAK nucleoprotein)
- LRRFIP1 (LRR binding FLII interacting protein 1)
- ZSWIM6 (zinc finger SWIM-type containing 6)
- RPS12 (ribosomal protein S12)
- SLC38A2 (solute carrier family 38 member 2)
- WSB1 (WD repeat and SOCS box containing 1)
- RPL37 (ribosomal protein L37)
- PGK1 (phosphoglycerate kinase 1)
- ANXA2 (annexin A2)
- PTMA (prothymosin alpha)
- RPS14 (ribosomal protein S14)
- ACTG1 (actin gamma 1)
- HUWE1 (HECT, UBA and WWE domain containing E3 ubiquitin protein ligase 1)
- RPL37A (ribosomal protein L37a)
- CANX (calnexin)
- MTPN (myotrophin)
- PDE4D (phosphodiesterase 4D)
- FTL (ferritin light chain)
- RPS29 (ribosomal protein S29)
- ASPH (aspartate beta-hydroxylase)
- TRIO (trio Rho guanine nucleotide exchange factor)
- ZBTB20 (zinc finger and BTB domain containing 20)
- B2M (beta-2-microglobulin)
- RPL31 (ribosomal protein L31)
- RPL35A (ribosomal protein L35a)
- SERPINE2 (serpin family E member 2)
- RRBP1 (ribosome binding protein 1)
- CXCL8 (C-X-C motif chemokine ligand 8)
- RPL15 (ribosomal protein L15)
- RAB1A (RAB1A, member RAS oncogene family)
- WARS1 (tryptophanyl-tRNA synthetase 1)
- ITGB1 (integrin subunit beta 1)
- EXOC4 (exocyst complex component 4)
- EIF4G3 (eukaryotic translation initiation factor 4 gamma 3)
- COL1A1 (collagen type I alpha 1 chain)
- RPL36A (ribosomal protein L36a)
- ANKRD11 (ankyrin repeat domain 11)
- DYNC1H1 (dynein cytoplasmic 1 heavy chain 1)
- RAB7A (RAB7A, member RAS oncogene family)
- TRIM56 (tripartite motif containing 56)
- PDXDC1 (pyridoxal dependent decarboxylase domain containing 1)
- ERC1 (ELKS/RAB6-interacting/CAST family member 1)
- RPL9 (ribosomal protein L9)
- SKAP2 (src kinase associated phosphoprotein 2)
- COL6A1 (collagen type VI alpha 1 chain)
- PDIA4 (protein disulfide isomerase family A member 4)
- SLC25A37 (solute carrier family 25 member 37)
- SEC24D (SEC24 homolog D, COPII component)
- GLG1 (golgi glycoprotein 1)
- BNIP3L (BCL2 interacting protein 3 like)
- ACTN1 (actinin alpha 1)
- ZCCHC7 (zinc finger CCHC-type containing 7)
- LDHA (lactate dehydrogenase A)
- PTK2 (protein tyrosine kinase 2)
- APLP2 (amyloid beta precursor like protein 2)
- UBC (ubiquitin C)
- LPP (LIM domain containing preferred translocation partner in lipoma)
- RPS23 (ribosomal protein S23)
- SET (SET nuclear proto-oncogene)
- HM13 (histocompatibility minor 13)
- SQSTM1 (sequestosome 1)
- GSE1 (Gse1 coiled-coil protein)
- MYH9 (myosin heavy chain 9)
- MSN (moesin)
- ACTR2 (actin related protein 2)
- RPS25 (ribosomal protein S25)
- FBXL7 (F-box and leucine rich repeat protein 7)
- RPL23 (ribosomal protein L23)
- NUFIP2 (nuclear FMR1 interacting protein 2)

Decreased expression (100):
PDIA3, UGCG, ZNF292, MATR3, RBM39, QKI, RBPJ, HIP1, PRRC2C, WAC, ERO1A, TRA2A, ADAM9, SPARC, CCNL1, WDR45B, INSIG2, NAMPT, MEF2A, FTH1, SERPINE1, TFG, ADM, NFKBIA, DLG1,
CD109, COL1A2, P4HA1, PDPK1, PRRC1, COG6, SPRED2, LRIF1, NUCKS1, SDC4, AKAP10, TAGLN2, RAB8B, CNOT2, GPBP1, NEK7, WASHC4, ATP13A3, B4GALT5, FOSL1, UBE2D3, FAM13A, DIS3, STAT3, BMPR2,
NRG1, GNAI1, RRAS2, NGLY1, MAP4K5, PI3, EGR1, ARPC5, ESYT2, PTPN14, SOCS5, PNRC1, SEC62, TBL1XR1, ZFP36L1, RBM27, BTAF1, NPEPPS, ZNRF1, REV3L, RNF11, GNL3, GPCPD1, CARD16, TCF12,
CADM1, INHBA, HYCC1, AP2B1, KHDC4, ARPC2, RBM5, PFKL, C1orf21, VEGFA, TRA2B, PTP4A2, PTBP3, NUMB, FBXO11, CDK17, FEZ2, CIRSR, RAI14, GPRC5A, NCKAP1, S100A6, PDE10A, USP12, ARRDC3

Gene set: LY-2584702 (tosylate salt)_SW 1088
LY-2584702 (tosylate salt) perturbation in SW 1088 cell line (Tahoe Therapeutics)
